# AD-30-OK99_10uM

Organism: Homo sapiens
Source: Harmonizome dataset NIBR DRUG-seq U2OS MoA Box Gene Expression Profiles
Set type: drug perturbation
Association: gene-drug perturbation associations by differential expression of gene following drug perturbation
Measurement: gene expression by RNA-seq

Dose=10uM, 3-Isobutyl-8-(6-methoxy-isoquinolin-4-ylmethyl)-1-methyl-3,7-dihydro-purine-2,6-dione, Phosphodiesterase V (PDE5A) Inhibitors targeting PDE5A (Novartis, 9821924)

Increased expression (165):
MRPL13, MT1E, SERF2, TIMP1, RPLP2, RPL3, RPS5, HDAC5, RPL28, NAXE, RACK1, RPL13A, RPL18A, RPLP1, RPL18, NOP53, IMPDH2, RPS9, EEF1D, RPS2, RPL15, RPL35, ITGB5, RPS15, ATP6V0B,
C19orf33, SCAND1, MZT2B, SSR4, RPS19, RFNG, CLEC11A, MT2A, MZT2A, HRNR, RPL8, CST3, KISS1, C12orf57, COX6B1, RHOC, RPL29, PHPT1, ALKBH7, RPL19, RPL10A, UBA52, RPL26, FAU, NPC2,
PFDN5, GPAA1, APRT, GUK1, NNMT, RPS10, TNFRSF12A, RPS11, CSNK2B, RPS16, MT1H, PPP1R14B, ATP5MC2, ETHE1, TAX1BP3, RPS28, RPL31, RPS18, SLC25A6, ITM2C, ITPA, RPL4, RPS3, NPDC1, UXT,
SQSTM1, RABAC1, BLOC1S1, FES, RPL7A, RPL37, TRIP6, EIF3L, ETNK2, CCDC85B, YPEL3, IL18, GRN, TMEM160, RPS4X, TMEM134, RPL36, DDX41, RPL27A, IFITM2, SH3BGRL3, TXN2, MYL2, CD44, SLC33A2,
IFITM3, PTP4A3, RPS15A, PRAF2, RHOG, RPL11, RPS6, AMIGO2, HEXA, COX4I1, ERGIC3, EIF3K, DPM3, CRYAB, FBXW5, RPL14, MSRB2, CIB1, PMEPA1, CD59, SCG5, LGALS3BP, HLA-E, CUTA, PGLS,
RPL32, DGAT1, RPL9, FAM89B, RPS13, RNASEK, MAMDC4, DNPEP, BEX2, IER3, GSTO1, GOLT1A, RPL23, GLRX, MFGE8, ALPL, REX1BD, RPS17, HMGA1, GABARAP, SLC25A39, GPR176, MXD4, CMTM3, LINC02762,
HGS, STX10, YIF1A, TMSB10, ARRDC1, LGALS1, VPS28, DUS1L, AKR1A1, MAGED2, RPL38, CEBPD, SLC35H1, GSTP1, MIF4GD

Decreased expression (118):
- DHRS2 (dehydrogenase/reductase 2)
- COTL1 (coactosin like F-actin binding protein 1)
- TPM1 (tropomyosin 1)
- RRM2 (ribonucleotide reductase regulatory subunit M2)
- JPT1 (Jupiter microtubule associated homolog 1)
- RBM3 (RNA binding motif protein 3)
- MTHFD2 (methylenetetrahydrofolate dehydrogenase (NADP+ dependent) 2, methenyltetrahydrofolate cyclohydrolase)
- HNRNPA2B1 (heterogeneous nuclear ribonucleoprotein A2/B1)
- PRDX1 (peroxiredoxin 1)
- TFDP1 (transcription factor Dp-1)
- KRT10 (keratin 10)
- TPI1 (triosephosphate isomerase 1)
- MAGEA3 (MAGE family member A3)
- HNRNPD (heterogeneous nuclear ribonucleoprotein D)
- CYCS (cytochrome c, somatic)
- TMSB4X (thymosin beta 4 X-linked)
- SLC25A21 (solute carrier family 25 member 21)
- ITGAE (integrin subunit alpha E)
- GLS2 (glutaminase 2)
- HNRNPAB (heterogeneous nuclear ribonucleoprotein A/B)
- DEF8 (differentially expressed in FDCP 8 homolog)
- PGK1 (phosphoglycerate kinase 1)
- SRSF3 (serine and arginine rich splicing factor 3)
- CSDE1 (cold shock domain containing E1)
- DDIT4 (DNA damage inducible transcript 4)
- XPO1 (exportin 1)
- NDUFAF8 (NADH:ubiquinone oxidoreductase complex assembly factor 8)
- KRT75 (keratin 75)
- SCD (stearoyl-CoA desaturase)
- HSPA1A (heat shock protein family A (Hsp70) member 1A)
- PCLAF (PCNA clamp associated factor)
- TUBB4B (tubulin beta 4B class IVb)
- HNRNPDL (heterogeneous nuclear ribonucleoprotein D like)
- PSMD8 (proteasome 26S subunit, non-ATPase 8)
- PSAT1 (phosphoserine aminotransferase 1)
- S100A10 (S100 calcium binding protein A10)
- CHAC1 (ChaC glutathione specific gamma-glutamylcyclotransferase 1)
- PTMA (prothymosin alpha)
- ECHS1 (enoyl-CoA hydratase, short chain 1)
- DYNLL2 (dynein light chain LC8-type 2)
- KPNB1 (karyopherin subunit beta 1)
- DNAJB1 (DnaJ heat shock protein family (Hsp40) member B1)
- STMN1 (stathmin 1)
- MAGED1 (MAGE family member D1)
- TMED9 (transmembrane p24 trafficking protein 9)
- TM9SF3 (transmembrane 9 superfamily member 3)
- MATR3 (matrin 3)
- TBP (TATA-box binding protein)
- NCOR1 (nuclear receptor corepressor 1)
- CCT7 (chaperonin containing TCP1 subunit 7)
- KTN1 (kinectin 1)
- HSP90AA1 (heat shock protein 90 alpha family class A member 1)
- SRSF2 (serine and arginine rich splicing factor 2)
- BMS1 (BMS1 ribosome biogenesis factor)
- HSP90AB1 (heat shock protein 90 alpha family class B member 1)
- XRCC6 (X-ray repair cross complementing 6)
- MAP1B (microtubule associated protein 1B)
- YBX1 (Y-box binding protein 1)
- SLC52A2 (solute carrier family 52 member 2)
- MAGEA4 (MAGE family member A4)
- DNAJC5 (DnaJ heat shock protein family (Hsp40) member C5)
- DENR (density regulated re-initiation and release factor)
- RAN (RAN, member RAS oncogene family)
- GNB1 (G protein subunit beta 1)
- ELAVL1 (ELAV like RNA binding protein 1)
- PFDN1 (prefoldin subunit 1)
- RBM10 (RNA binding motif protein 10)
- TXNL4A (thioredoxin like 4A)
- WDR20 (WD repeat domain 20)
- POLR3K (RNA polymerase III subunit K)
- EIF3B (eukaryotic translation initiation factor 3 subunit B)
- RAB1A (RAB1A, member RAS oncogene family)
- MED10 (mediator complex subunit 10)
- C12orf75 (chromosome 12 open reading frame 75)
- NOL12 (nucleolar protein 12)
- RAB7B (RAB7B, member RAS oncogene family)
- TENT4A (terminal nucleotidyltransferase 4A)
- MYH10 (myosin heavy chain 10)
- TUBG1 (tubulin gamma 1)
- RRP36 (ribosomal RNA processing 36)
- FSTL1 (follistatin like 1)
- SGO1 (shugoshin 1)
- CALM1 (calmodulin 1)
- RHOA (ras homolog family member A)
- AAGAB (alpha and gamma adaptin binding protein)
- SUMO2 (small ubiquitin like modifier 2)
- TNIK (TRAF2 and NCK interacting kinase)
- UTP3 (UTP3 small subunit processome component)
- BIRC6 (baculoviral IAP repeat containing 6)
- SLAIN2 (SLAIN family member 2)
- PHLDA2 (pleckstrin homology like domain family A member 2)
- TUBB6 (tubulin beta 6 class V)
- ARF1 (ARF GTPase 1)
- BIRC5 (baculoviral IAP repeat containing 5)
- TCP1 (t-complex 1)
- MRPL20 (mitochondrial ribosomal protein L20)
- OXSM (3-oxoacyl-ACP synthase, mitochondrial)
- ANXA2 (annexin A2)
- RFWD3 (ring finger and WD repeat domain 3)
- LRPAP1 (LDL receptor related protein associated protein 1)
- TRNAU1AP (tRNA selenocysteine 1 associated protein 1)
- EPB41L4B (erythrocyte membrane protein band 4.1 like 4B)
- ARPC5 (actin related protein 2/3 complex subunit 5)
- MCM3 (minichromosome maintenance complex component 3)
- TUBA1B (tubulin alpha 1b)
- PSMD2 (proteasome 26S subunit ubiquitin receptor, non-ATPase 2)
- RHNO1 (RAD9-HUS1-RAD1 interacting nuclear orphan 1)
- PPP4R2 (protein phosphatase 4 regulatory subunit 2)
- RHOB (ras homolog family member B)
- CALB2 (calbindin 2)
- KLHL4 (kelch like family member 4)
- RAD21 (RAD21 cohesin complex component)
- MTCH1 (mitochondrial carrier 1)
- HSPE1 (heat shock protein family E (Hsp10) member 1)
- FKBP9 (FKBP prolyl isomerase 9)
- EDN2 (endothelin 2)
- ASDURF (ASNSD1 upstream open reading frame)
- HSPB1 (heat shock protein family B (small) member 1)

Link: https://pubchem.ncbi.nlm.nih.gov/compound/9821924
